Organism: Homo sapiens
Source: Harmonizome dataset LINCS L1000 CMAP Chemical Perturbation Consensus Signatures
Set type: small molecule perturbation
Association: gene-small molecule associations by differential expression of gene following small molecule perturbation
Measurement: gene expression by L1000 assay

Increased expression (2):
LSM5 MAP7

Decreased expression (1):
RNF167

Gene set: SA-102787
